Organism: Homo sapiens
Source: Enrichr library LINCS L1000 Chem Pert
Set type: genes differentially expressed after treatment with a drug or compound
Resource: https://clue.io/

Up-regulated or higher (95):
KRT7, ATP2A2, GNG11, LGR4, CBLB, ATP9A, GAS1, CRYBG1, ADGRG2, TOB1, CFLAR, RNMT, TSPAN8, SNAP25, FOXN3, FBXO11, CXCL12, CDKN1B, MGP, SPARCL1, PEBP1, NDUFB11, PRKCH, COL15A1, CST3,
CCNG2, VSNL1, PLPP3, RBPMS, PEG10, CHRDL1, BEX1, APOLD1, BCL6, VCAM1, LMO2, CHIC2, ZNF185, SYNE2, CDH11, SFRP1, FOXG1, CD24, EPS8, APLP2, PDCD4, PCOLCE2, LIMA1, NEFL, DCLK1,
TFPI, NFIB, LBH, TSPAN13, THBS1, PLCB4, HOXA5, ADIRF, PDK4, MDFIC, LANCL2, LDB2, CLU, GULP1, MET, TFPI2, MFAP5, SESN1, LAMP5, POSTN, PAPSS2, CHGB, TMT1A, FAM107A, ANK3,
IGF1R, AGR2, ACTA2, KRT15, TFAP2B, FZD7, SV2B, RBM47, HBP1, TSC22D3, RPS4Y1, PTEN, CFD, OLFM1, GPX4, GREM1, TRBC1, PROM1, GARRE1, SYT1

Down-regulated or lower (37):
MAT2A, SLC7A7, RPIA, DNAJA1, BEX3, JUN, LMO4, PHLDA1, LUC7L3, ADRB2, CNN3, MMP9, LCN2, SRSF7, COL4A5, IL1B, VEGFA, ITGA4, FOSL1, ATP2B4, RRS1, RPL10, ORM1, ODC1, LEF1,
CXCL8, FADS1, CHORDC1, ABAT, PHLDA2, GUCY1A1, G0S2, TBX2, EGR1, MMP12, SPP1, CXCL2

Gene list: LJP006 MCF10A 3H-ZSTK-474-0.37
